Set: CPC006 SNGM 6H-pifithrin- ?-10.0
Species: Homo sapiens
Database: Enrichr library LINCS L1000 Chem Pert
Set type: genes differentially expressed after treatment with a drug or compound
Resource: https://clue.io/

Up-regulated or higher (79):
- ADAMTS8 (ADAM metallopeptidase with thrombospondin type 1 motif 8)
- ADCY2 (adenylate cyclase 2)
- ALDOB (aldolase, fructose-bisphosphate B)
- AMDHD2 (amidohydrolase domain containing 2)
- ANGEL2 (angel homolog 2)
- ANKRD12 (ankyrin repeat domain 12)
- APEH (acylaminoacyl-peptide hydrolase)
- APOC4 (apolipoprotein C4)
- APOD (apolipoprotein D)
- ARID4B (AT-rich interaction domain 4B)
- ARL6IP4 (ARF like GTPase 6 interacting protein 4)
- ASB4 (ankyrin repeat and SOCS box containing 4)
- ASGR2 (asialoglycoprotein receptor 2)
- ASH1L (ASH1 like histone lysine methyltransferase)
- ASRGL1 (asparaginase and isoaspartyl peptidase 1)
- ATP6V1E1 (ATPase H+ transporting V1 subunit E1)
- B4GALT6 (beta-1,4-galactosyltransferase 6)
- BACE1 (beta-secretase 1)
- BNC2 (basonuclin zinc finger protein 2)
- BRCA2 (BRCA2 DNA repair associated)
- BSPRY (B-box and SPRY domain containing)
- C11orf71 (chromosome 11 open reading frame 71)
- CALM3 (calmodulin 3)
- CCDC59 (coiled-coil domain containing 59)
- CCL17 (C-C motif chemokine ligand 17)
- CCL25 (C-C motif chemokine ligand 25)
- CDH3 (cadherin 3)
- CDK1 (cyclin dependent kinase 1)
- CMAS (cytidine monophosphate N-acetylneuraminic acid synthetase)
- COL8A2 (collagen type VIII alpha 2 chain)
- CYLD (CYLD lysine 63 deubiquitinase)
- DDT (D-dopachrome tautomerase)
- DDX19A (DEAD-box helicase 19A)
- DICER1 (dicer 1, ribonuclease III)
- DNAI2 (dynein axonemal intermediate chain 2)
- DPYSL4 (dihydropyrimidinase like 4)
- DSC3 (desmocollin 3)
- DTL (denticleless E3 ubiquitin protein ligase adapter)
- ECPAS (Ecm29 proteasome adaptor and scaffold)
- EPOR (erythropoietin receptor)
- ERBIN (erbb2 interacting protein)
- ERLIN1 (ER lipid raft associated 1)
- FAM234B (family with sequence similarity 234 member B)
- FBXL12 (F-box and leucine rich repeat protein 12)
- FZD1 (frizzled class receptor 1)
- GOLGB1 (golgin B1)
- HACL2 (2-hydroxyacyl-CoA lyase 2)
- HEMK1 (HemK methyltransferase 1, mitochondrial release factors N(5)-glutamine)
- HMGA2 (high mobility group AT-hook 2)
- HNF4G (hepatocyte nuclear factor 4 gamma)
- HSP90B1 (heat shock protein 90 beta family member 1)
- HSPH1 (heat shock protein family H (Hsp110) member 1)
- HTR1B (5-hydroxytryptamine receptor 1B)
- IL16 (interleukin 16)
- IL27RA (interleukin 27 receptor subunit alpha)
- KLHL21 (kelch like family member 21)
- LAP3 (leucine aminopeptidase 3)
- LDB1 (LIM domain binding 1)
- MAIP1 (matrix AAA peptidase interacting protein 1)
- NR0B1 (nuclear receptor subfamily 0 group B member 1)
- NR0B2 (nuclear receptor subfamily 0 group B member 2)
- NR3C1 (nuclear receptor subfamily 3 group C member 1)
- NREP (neuronal regeneration related protein)
- NUDT21 (nudix hydrolase 21)
- NUSAP1 (nucleolar and spindle associated protein 1)
- PHGDH (phosphoglycerate dehydrogenase)
- PIP4K2C (phosphatidylinositol-5-phosphate 4-kinase type 2 gamma)
- PRCP (prolylcarboxypeptidase)
- PTBP2 (polypyrimidine tract binding protein 2)
- PTK2B (protein tyrosine kinase 2 beta)
- RAB27A (RAB27A, member RAS oncogene family)
- SLC27A3 (solute carrier family 27 member 3)
- TBC1D1 (TBC1 domain family member 1)
- TBPL1 (TATA-box binding protein like 1)
- TIMP2 (TIMP metallopeptidase inhibitor 2)
- UTP14A (UTP14A small subunit processome component)
- VIPAS39 (VPS33B interacting protein, apical-basolateral polarity regulator, spe-39 homolog)
- ZNF586 (zinc finger protein 586)
- ZWINT (ZW10 interacting kinetochore protein)

Down-regulated or lower (99):
ABCC6, ACO2, ACOX1, ACOX3, ACSF2, ADAMTS2, ADK, AICDA, ALDH3B1, ALDH9A1, ALMS1, ALOX5, ALX3, ANAPC5, AOX1, AP3S2, APIP, ARHGAP32, ARHGAP33, ASF1B, ATF7IP, ATN1, ATP2B2, B4GALT1, CAPN6,
CAPN9, CAST, CCDC30, CCDC81, CD3E, CD63, CLCNKB, CLEC1B, CLN3, COPB2, COPS8, CRYZ, CTTN, DECR2, DEPDC5, DHRS12, DHRS2, DNAH6, DPM3, DSCR4, DSP, DTNA, DUSP3, ELK4, EN2,
EPHX2, EPM2A, EYA2, FFAR2, FGFR2, FMO2, GAR1, GM2A, GUSB, GUSBP11, HAVCR1, HBB, HDGFL3, IDH2, IER3, IGSF3, IKBKB, IKBKE, ISL1, ITGA8, KCND3, KDSR, LDLRAP1, MAPKAPK2, MRM2,
NALF2, NUS1P3, PCMT1, PPP1CA, PTK2B, PTPRC, RECK, RUVBL1, SNX13, SPAG7, STK10, TAX1BP1, TBC1D30, TGM2, THAP9, TLE1, TP53BP1, ZNF10, ZNF132, ZNF646, ZNF821, ZNF83, ZNF862, ZSCAN12
